CPC006 PL21 6H-bx-795-10.0
Homo sapiens, Enrichr library LINCS L1000 Chem Pert

Set type: genes differentially expressed after treatment with a drug or compound
Resource: https://clue.io/

Up-regulated or higher (139):
ABCA5, ABCC6, ACOX1, ACTG1, ADH5, AGA, AGO2, AIRIM, AK2, AKTIP, AMN, AP2S1, APOA1, APOE, APOOL, AQP1, ARFRP1, ARHGAP19, ARHGAP22, ARHGAP28, ARHGAP33, ARIH1, ASB4, ASB6, ASF1B,
ATF1, ATP13A1, ATXN2L, AURKA, AVP, B4GALNT1, B4GALT3, BABAM2, BAZ2A, BCL10, BDH2, BLK, C6orf62, CANX, CCL25, CCNC, CDHR1, CDK13, CFH, CHML, CHN1, CIB2, CLCA2, CLDN7, CLIP1,
COCH, COL11A1, COL16A1, CPS1, CRB1, CTRB2, CYP3A43, DLEC1, DNASE1L2, DPM2, DPT, DSG2, DYRK2, EHD1, EPS8, ERBB3, ERLIN1, ESYT1, FAM234B, FBXW10B, GABRB3, GALNT3, GNAS, GNL3L, GP9,
GPAA1, GULP1, GYS1, HBB, HNRNPH3, HTR1A, IDUA, IFNA2, IFNGR1, INHBE, ITGB3, ITGBL1, ITPK1, JMJD6, KANSL2, KCNA10, KCNH6, KCNJ1, KIF1B, KLC2, KNL1, LAMB4, LAP3, LDB3, LLPH,
LYST, MRPL24, MVB12B, NEMP1, NOX1, NPAS1, NPBWR2, NR2F6, NRG1, NUDT21, OAT, ODAD2, PMP22, PMPCA, PNLIPRP2, POU5F1P4, PPP4C, PRKX, PTPRF, RAD50, RARB, RRAGA, SGF29, SKP1, SLC26A1,
SMC1A, ST3GAL6, STAMBP, STK10, TGFBR2, TMT1A, TRIM13, WASHC4, WDR26, WFDC8, XBP1, ZWINT, ZXDB, ZXDC

Down-regulated or lower (80):
- ABCB6 (ATP binding cassette subfamily B member 6 (LAN blood group))
- ABCC10 (ATP binding cassette subfamily C member 10)
- ABCG1 (ATP binding cassette subfamily G member 1)
- ADD3 (adducin 3)
- ADRB1 (adrenoceptor beta 1)
- ALDH9A1 (aldehyde dehydrogenase 9 family member A1)
- ALDOA (aldolase, fructose-bisphosphate A)
- ARF1 (ARF GTPase 1)
- ARHGAP26 (Rho GTPase activating protein 26)
- ARHGEF17 (Rho guanine nucleotide exchange factor 17)
- ARL6IP1 (ARL6 interacting reticulophagy regulator 1)
- ATF7IP (activating transcription factor 7 interacting protein)
- ATP2B2 (ATPase plasma membrane Ca2+ transporting 2)
- BAIAP2 (BAR/IMD domain containing adaptor protein 2)
- BRD3OS (BRD3 opposite strand)
- BTG4 (BTG anti-proliferation factor 4)
- CALCRL (calcitonin receptor like receptor)
- CAT (catalase)
- CDH6 (cadherin 6)
- CEP290 (centrosomal protein 290)
- CFAP68 (cilia and flagella associated protein 68)
- CLEC1B (C-type lectin domain family 1 member B)
- CREM (cAMP responsive element modulator)
- CTAG2 (cancer/testis antigen 2)
- CUL4B (cullin 4B)
- CYP3A43 (cytochrome P450 family 3 subfamily A member 43)
- DSN1 (DSN1 component of MIS12 kinetochore complex)
- EFNA4 (ephrin A4)
- EHD3 (EH domain containing 3)
- ELF4 (E74 like ETS transcription factor 4)
- EML3 (EMAP like 3)
- EYA2 (EYA transcriptional coactivator and phosphatase 2)
- FGFR4 (fibroblast growth factor receptor 4)
- FLAD1 (flavin adenine dinucleotide synthetase 1)
- FOLR1 (folate receptor alpha)
- FSHB (follicle stimulating hormone subunit beta)
- GALNT10 (polypeptide N-acetylgalactosaminyltransferase 10)
- GNPAT (glyceronephosphate O-acyltransferase)
- IL17RC (interleukin 17 receptor C)
- ITCH (itchy E3 ubiquitin protein ligase)
- KATNA1 (katanin catalytic subunit A1)
- KCND3 (potassium voltage-gated channel subfamily D member 3)
- KLHDC10 (kelch domain containing 10)
- LFNG (LFNG O-fucosylpeptide 3-beta-N-acetylglucosaminyltransferase)
- LGALS8 (galectin 8)
- LHFPL6 (LHFPL tetraspan subfamily member 6)
- MAOA (monoamine oxidase A)
- METTL4 (methyltransferase 4, N6-adenosine)
- MMP1 (matrix metallopeptidase 1)
- MSX1 (msh homeobox 1)
- NOC2L (NOC2 like nucleolar associated transcriptional repressor)
- NRAS (NRAS proto-oncogene, GTPase)
- OLFML2B (olfactomedin like 2B)
- PAICS (phosphoribosylaminoimidazole carboxylase and phosphoribosylaminoimidazolesuccinocarboxamide synthase)
- PAIP1 (poly(A) binding protein interacting protein 1)
- PARD3 (par-3 family cell polarity regulator)
- PBX1 (PBX homeobox 1)
- PMEPA1 (prostate transmembrane protein, androgen induced 1)
- PPP1R7 (protein phosphatase 1 regulatory subunit 7)
- PPY (pancreatic polypeptide)
- PSMB10 (proteasome 20S subunit beta 10)
- PTPRO (protein tyrosine phosphatase receptor type O)
- PWP1 (PWP1 homolog, endonuclein)
- RPAP1 (RNA polymerase II associated protein 1)
- RPS6KA1 (ribosomal protein S6 kinase A1)
- SKIC2 (SKI2 subunit of superkiller complex)
- SMARCC1 (SWI/SNF related BAF chromatin remodeling complex subunit C1)
- ST6GAL1 (ST6 beta-galactoside alpha-2,6-sialyltransferase 1)
- SYT1 (synaptotagmin 1)
- SYT11 (synaptotagmin 11)
- TBC1D30 (TBC1 domain family member 30)
- TIAM1 (TIAM Rac1 associated GEF 1)
- TMEM109 (transmembrane protein 109)
- TMEM242 (transmembrane protein 242)
- UBE3C (ubiquitin protein ligase E3C)
- UBR5 (ubiquitin protein ligase E3 component n-recognin 5)
- ZDHHC7 (zDHHC palmitoyltransferase 7)
- ZNF443 (zinc finger protein 443)
- ZNHIT2 (zinc finger HIT-type containing 2)
- ZNHIT6 (zinc finger HIT-type containing 6)
